Organism: Homo sapiens
Source: Harmonizome dataset Tahoe Therapeutics Tahoe 100M Perturbation Atlas
Set type: drug perturbation
Association: gene-drug perturbation associations by differential expression of gene following drug perturbation
Measurement: gene expression by RNA-seq

Increased expression (100):
AKAP12, MT2A, FTL, PTPN12, TIMP1, SERPINE1, B2M, NTN4, EIF1, CD44, STC1, PITPNC1, RPL4, ANGPTL4, TMSB10, PRRC2C, MAP4K4, TGM2, RPS6KA3, EGR1, VIM, HLA-B, ZFP36L1, RPS3, WSB1,
PLAUR, ARHGAP5, RPL37A, BASP1, RPL36, YBX3, RAB27B, RPS12, ADM, IFI6, RFFL, SPRED2, POLD4, FTH1, ENO2, SIK3, USP47, THBD, ICAM1, DCBLD2, HLA-A, RPS18, AMPD3, RPS19, PLAT,
HAS2, ARID3B, GLCCI1, RASSF8, LUZP1, DAB2, AKAP13, PPP1R15A, IFITM3, MAST4, RPL35, PTBP3, RNF24, PALM2AKAP2, RPS6, ALCAM, RPS2, G0S2, PDGFA, MT1X, EZR, LOC102724023, FHL2, SOX9, KIF5B,
PPP1R12A, RPL18, TOP1, DUSP6, ATP2B1, ZFAND6, IFI44L, ISG15, EIF5B, BIRC3, CTNNB1, TMC7, RBMS1, RNF149, UQCRB, TNNC1, IL1R1, OASL, UBE2E3, IFITM1, ARHGAP21, KCNK1, GPCPD1, RB1CC1, SET

Decreased expression (100):
FN1, PDE4D, HSPA5, HSP90B1, SDK1, CDH13, AGAP1, ITPR1, FNDC3B, TRIO, CAMK1D, CXCL8, GPC6, PRELID2, PSD3, TAS2R14, USP34, CANX, SOD2, GAPDH, DST, DPYD, FAM20C, RAB1A, AHNAK,
LOX, HMGA2, MEF2A, NHS, SLC5A3, NRG1, UBR5, RAI14, SCD, KDM2A, RBMS3, MAML3, OXR1, SEC31A, MTSS1, PTGS2, CD55, DLG1, FBN1, HDLBP, MECOM, P4HB, MAGI2, KCNMA1, PDIA3,
SYT1, RAD51B, LRMDA, EFNA5, GALNT18, ASPH, GFPT1, CUX1, CACNA2D3, ATXN1, TTC3, MAML2, PGK1, LPP, PAPPA, PRKCA, LMAN1, ASCC3, EGFR, KANSL1, NCOA7, TMTC1, GOLGA4, INPP4B, VCL,
DYNC1H1, ASH1L, HERC4, IGFBP3, SUPT3H, KCTD16, TMEM165, ZNF804A, IMMP2L, CDH2, SUMF1, KYNU, GREB1L, LIMCH1, GRB10, SEL1L, ZBTB1, EXT1, SETD5, CA12, MAP4, HDAC4, PRH1, HM13, PLOD2

Gene set: SBI-0640756_NCI-H1792
SBI-0640756 perturbation in NCI-H1792 cell line (Tahoe Therapeutics)
